Organism: Homo sapiens
Source: Enrichr library LINCS L1000 CRISPR KO Consensus Sigs
Set type: genes differentially expressed after knockdown, knockout, mutation or overexpression of the named gene
Resource: https://maayanlab.cloud/sigcom-lincs/#/Download

Up-regulated or higher (245):
ZC3H15, CDKN1A, GPRC5B, PCK2, UBE2L6, UPP1, IFI44L, STK26, VAT1, NBPF10, TRIB3, TNFSF4, TFEC, CHAC1, RSAD2, FGB, KRT14, MET, TNFRSF1A, VPREB1, TASOR2, TMPRSS3, PSMB8, PKD2, MT1E,
DCN, SPATA20, PEG3, VTCN1, ATF4, CTSK, FGG, ADAT1, PLK2, YBX3, DDIT4, APOBEC3B, TRIM22, IRF9, BCL2L1, ADAMTS1, IFI35, ASPN, GNG11, ARHGAP29, HACD1, PPP1R15A, STC2, PERP, CD99,
CFB, CRYAB, ASPH, SLC2A6, SNAI2, SERPINB1, PTPRK, PROM1, PILRB, LDOC1, B4GALT1, S100A9, EHF, ST3GAL5, KLF6, ETS2, IFI6, WTAP, PCLAF, TGFBI, SSBP2, CSRP1, NUPR1, PRNP, CXCL13,
ASNS, APOD, C3, STAT6, GABRP, MMP1, SPATS2L, XAF1, TAOK3, SGCE, PLAU, LGALS3, CXCL5, CLDN1, MAMLD1, CXCL11, OAS2, SIRPA, LGALS3BP, NID2, GREM1, TUBA4A, S100A8, CSGALNACT1, ISG15,
ZNF512B, POSTN, MXRA7, MYC, ELANE, PHLDA1, PIEZO1, SLC38A6, EIF1AY, CXCL10, GAS1, CEBPB, TFPI2, SERPINB2, AKR1B10, TRIO, CRK, PRSS23, DPP8, MT1G, GADD45A, MVP, PHGDH, ISG20, SCGB2A1,
HMOX1, KRT7, DNAJB2, CTSG, MYO6, KANK1, IFIT3, DEPTOR, AKR1B1, LARP6, COMT, ST6GALNAC5, KYNU, CCN2, CCL8, ECM1, DBN1, CITED2, TSPYL5, OAS3, PLXND1, GPNMB, HIF1A, CBS, STX4,
GAS2, PDE4DIP, MOK, FN1, PNN, RIPK2, ARMCX1, SAMD9, NT5E, SCN3A, IFIT1, CXCL9, CTNND1, DAPK1, AMOTL2, VEGFC, ZKSCAN1, CSTA, TPD52L2, PMAIP1, GSDME, EREG, BCL2L2, ZFPM2, TIMP1,
SOCS2, NEU1, LHFPL2, DMXL2, PEG10, AKAP9, MT1M, IL1B, OASL, ZBED2, DSP, TM4SF1, ZNF91, RPS4Y1, CEACAM6, TNFRSF10B, DDX21, ITGA5, USP18, GRB7, OLFML2A, TPD52L1, HACD3, LPAR6, PLXNB2,
PCP4, IFIH1, MX1, SLC38A1, TIPARP, SLC7A11, IFI44, ARMCX3, TDRD7, MT1F, RFTN1, IFITM3, RGL1, ADAMDEC1, RAP1GAP2, CFD, BID, HERC6, DNTT, IFI27, PFKP, MS4A4A, OAS1, SENP6, AHSA1,
PYCARD, ADA, TMEM158, ZMAT3, IFRD1, TNFAIP6, TPM1, BAZ2B, LGALS1, ATF3, MFAP5, HOMER3, DDIT3, GLS, CAV1, LUM, CREG1, ANXA4, HSPA1A, KLK5

Down-regulated or lower (249):
EBP, CXCL14, LTB, ATP5IF1, PKIA, WFDC2, LBH, WLS, SORD, CIAO3, BAMBI, DHDDS, BUB3, RBBP4, ANOS1, MFAP2, ARL3, GALNT6, CLC, MRPL20, PPP1R8, SLC25A15, AKR7A3, CXCL6, PLA2G2A,
CSF2RB, CPA3, ALDOC, ANAPC15, NMU, RXRA, CXADR, REPS2, NUP188, NARF, CLEC2B, PRPS1, SERPINE2, NELL2, TMSB15A, DLX2, CAPZB, DACH1, PMF1, NADK, EIF4EBP2, OGFOD3, SPINK4, RGS10, ADH5,
GPC3, PRKD3, PTPRZ1, S100A2, PRDX2, RPS6KA1, HMGN2, ALPL, TZMP1, PTMA, CLDN10, GLB1L2, PCK1, TKTL1, MOXD1, ACTL6A, PLAC8, RAB4A, CLCA1, HEY1, PPP1R2, APOC2, STOM, MBNL2, SNRNP40,
PKIG, MAP2K6, ASRGL1, MYCL, STON1, KRT13, KDM3A, TRMT5, DHRS3, ACAA2, OIP5, IGFBP4, PTCH1, CD36, SCGB1A1, PTGIS, ODC1, THYN1, NEBL, ALDH1A3, PCCB, TMC5, SDHAF3, FABP1, AQP3,
RHOB, ANXA5, CREB3L1, MECOM, GCHFR, KIF14, TSPAN1, GAPDH, SLC4A4, PRKCA, CDKN2C, AK4, LBR, DENND1B, RAD23B, MICU2, KLF11, SERPINB6, F3, HSDL2, MCUR1, BLMH, TFF3, MAP3K5, NUAK1,
PF4, RPA2, ABHD2, SLIT2, IGFBP2, PBX3, HPF1, PRKAR2A, KCTD12, ZNF395, HMGCS2, CDC7, AMMECR1, ICMT, MMP12, LAGE3, CCNF, CX3CR1, DCPS, BAG3, SOD3, BIRC5, IMPA2, PPP2R1B, PRKDC,
GDI2, FERMT1, PAK4, SCD, FCGBP, SLC6A8, PPA2, PRSS21, DMBT1, ZNF331, STMN1, DCXR, P3H2, MIPEP, WFDC1, PDGFA, PLAT, ADAM28, TRIB2, TAL1, EIF1AX, EZR, ARID1A, CDCA4, POLE2,
RASL11B, IGFBP5, PSMD10, LDLRAP1, FGFR3, IDE, CDC42, SLC27A2, COG2, FABP5, DNAJC12, FAM162A, AKR7A2, SRSF4, LRRN3, CDKN2A, GATM, OTULINL, USP48, HDAC1, TMEM164, C7, NEDD9, ABLIM1, CKAP2,
RBP1, FBP1, ALDH4A1, PTPN2, SORBS1, HSPA2, ALDH1L1, ACP6, NUSAP1, BEX1, ENO2, RTN1, ECI2, NPTX2, DDOST, GZMB, TFF1, CDH3, TCIM, PBX1, PPBP, CKB, NDRG1, AQP1, ZW10,
NDNF, BMP7, LAMP5, THBS4, C4BPA, FCER1A, NQO2, EPHB2, TFR2, DHCR24, PTP4A2, INSIG1, HELLS, MYH11, ASAP3, OLFM4, TCN1, NKX3-1, SULF1, KIF1B, SPDEF, ARHGAP19, QDPR, DNAJC15

Gene list: YARS
